BRD-K43389698_BMS-387032_MCF10A_3_h_1.11_um
Homo sapiens, Harmonizome dataset LINCS L1000 CMAP Signatures of Differentially Expressed Genes for Small Molecules

Set type: small molecule perturbation
Association: gene-small molecule associations by differential expression of gene following small molecule perturbation
Measurement: gene expression by L1000 assay

Increased expression (56):
- ACTC1 (actin alpha cardiac muscle 1)
- BCAS3 (BCAS3 microtubule associated cell migration factor)
- BEX3 (brain expressed X-linked 3)
- CASK (calcium/calmodulin dependent serine protein kinase)
- CD14 (CD14 molecule)
- CD36 (CD36 molecule (CD36 blood group))
- CFB (complement factor B)
- CGA (glycoprotein hormones, alpha polypeptide)
- COBL (cordon-bleu WH2 repeat protein)
- COCH (cochlin)
- COMP (cartilage oligomeric matrix protein)
- CRYAB (crystallin alpha B)
- CYBA (cytochrome b-245 alpha chain)
- CYBB (cytochrome b-245 beta chain)
- DNAJC12 (DnaJ heat shock protein family (Hsp40) member C12)
- EEF1A2 (eukaryotic translation elongation factor 1 alpha 2)
- EIF2S3 (eukaryotic translation initiation factor 2 subunit gamma)
- EIF5A (eukaryotic translation initiation factor 5A)
- G0S2 (G0/G1 switch 2)
- HEY1 (hes related family bHLH transcription factor with YRPW motif 1)
- IFI6 (interferon alpha inducible protein 6)
- ITGA7 (integrin subunit alpha 7)
- ITM2A (integral membrane protein 2A)
- ITPRID2 (ITPR interacting domain containing 2)
- KRT19 (keratin 19)
- LIMS1 (LIM zinc finger domain containing 1)
- LTBP3 (latent transforming growth factor beta binding protein 3)
- LTF (lactotransferrin)
- LXN (latexin)
- MAOA (monoamine oxidase A)
- ME1 (malic enzyme 1)
- MLF1 (myeloid leukemia factor 1)
- MSX1 (msh homeobox 1)
- NEFH (neurofilament heavy chain)
- NPDC1 (neural proliferation, differentiation and control 1)
- NPY1R (neuropeptide Y receptor Y1)
- PCSK6 (proprotein convertase subtilisin/kexin type 6)
- PLBD1 (phospholipase B domain containing 1)
- PLCB4 (phospholipase C beta 4)
- PODXL (podocalyxin like)
- RAB13 (RAB13, member RAS oncogene family)
- RAMP1 (receptor activity modifying protein 1)
- RETREG1 (reticulophagy regulator 1)
- RPS4Y1 (ribosomal protein S4 Y-linked 1)
- SDC2 (syndecan 2)
- SELENOW (selenoprotein W)
- SERPINA3 (serpin family A member 3)
- SLC26A2 (solute carrier family 26 member 2)
- SLC39A6 (solute carrier family 39 member 6)
- SORD (sorbitol dehydrogenase)
- SYNGR2 (synaptogyrin 2)
- TFPI (tissue factor pathway inhibitor)
- TMEM47 (transmembrane protein 47)
- TPD52L1 (TPD52 like 1)
- TSPAN13 (tetraspanin 13)
- VAT1 (vesicle amine transport 1)

Decreased expression (131):
- 1060P11.3
- ABL1 (ABL proto-oncogene 1, non-receptor tyrosine kinase)
- ADM (adrenomedullin)
- ADRB2 (adrenoceptor beta 2)
- ALB (albumin)
- AREG (amphiregulin)
- ARID4B (AT-rich interaction domain 4B)
- ASS1 (argininosuccinate synthase 1)
- BAG5 (BAG cochaperone 5)
- BIRC3 (baculoviral IAP repeat containing 3)
- BMP2 (bone morphogenetic protein 2)
- C1orf116 (chromosome 1 open reading frame 116)
- CAMK2N1 (calcium/calmodulin dependent protein kinase II inhibitor 1)
- CCL5 (C-C motif chemokine ligand 5)
- CCN1 (cellular communication network factor 1)
- CCN2 (cellular communication network factor 2)
- CCNF (cyclin F)
- CD24 (CD24 molecule)
- CDC25A (cell division cycle 25A)
- CDC42EP3 (CDC42 effector protein 3)
- CDCA4 (cell division cycle associated 4)
- CDK5R1 (cyclin dependent kinase 5 regulatory subunit 1)
- CDKN1B (cyclin dependent kinase inhibitor 1B)
- CEBPB (CCAAT enhancer binding protein beta)
- CITED2 (Cbp/p300 interacting transactivator with ED-rich tail 2)
- DDIT4 (DNA damage inducible transcript 4)
- DNAJB1 (DnaJ heat shock protein family (Hsp40) member B1)
- DPP8 (dipeptidyl peptidase 8)
- DUSP1 (dual specificity phosphatase 1)
- DUSP4 (dual specificity phosphatase 4)
- DUSP5 (dual specificity phosphatase 5)
- DUSP6 (dual specificity phosphatase 6)
- DYRK1A (dual specificity tyrosine phosphorylation regulated kinase 1A)
- EIF5 (eukaryotic translation initiation factor 5)
- ELK3 (ETS transcription factor ELK3)
- ENC1 (ectodermal-neural cortex 1)
- EPHA2 (EPH receptor A2)
- F2RL1 (F2R like trypsin receptor 1)
- FEZ1 (fasciculation and elongation protein zeta 1)
- FOSL1 (FOS like 1, AP-1 transcription factor subunit)
- GADD45A (growth arrest and DNA damage inducible alpha)
- GADD45B (growth arrest and DNA damage inducible beta)
- GDF15 (growth differentiation factor 15)
- GEM (GTP binding protein overexpressed in skeletal muscle)
- GEMIN4 (gem nuclear organelle associated protein 4)
- GRWD1 (glutamate rich WD repeat containing 1)
- HES1 (hes family bHLH transcription factor 1)
- HNRNPDL (heterogeneous nuclear ribonucleoprotein D like)
- HOXA1 (homeobox A1)
- HOXA10 (homeobox A10)
- HOXA5 (homeobox A5)
- HSPA6 (heat shock protein family A (Hsp70) member 6)
- HSPH1 (heat shock protein family H (Hsp110) member 1)
- IER2 (immediate early response 2)
- IER5 (immediate early response 5)
- IGFBP5 (insulin like growth factor binding protein 5)
- INAVA (innate immunity activator)
- INTS6 (integrator complex subunit 6)
- JAG1 (jagged canonical Notch ligand 1)
- JUN (Jun proto-oncogene, AP-1 transcription factor subunit)
- JUND (JunD proto-oncogene, AP-1 transcription factor subunit)
- KAT6A (lysine acetyltransferase 6A)
- KEAP1 (kelch like ECH associated protein 1)
- KRT14 (keratin 14)
- KRT7 (keratin 7)
- KRT81 (keratin 81)
- MAFF (MAF bZIP transcription factor F)
- MCL1 (MCL1 apoptosis regulator, BCL2 family member)
- MED17 (mediator complex subunit 17)
- MYBL1 (MYB proto-oncogene like 1)
- MYC (MYC proto-oncogene, bHLH transcription factor)
- NET1 (neuroepithelial cell transforming 1)
- NFIL3 (nuclear factor, interleukin 3 regulated)
- NFKBIA (NFKB inhibitor alpha)
- NR3C1 (nuclear receptor subfamily 3 group C member 1)
- NR4A2 (nuclear receptor subfamily 4 group A member 2)
- NRIP1 (nuclear receptor interacting protein 1)
- NXT1 (nuclear transport factor 2 like export factor 1)
- OPN3 (opsin 3)
- PDGFA (platelet derived growth factor subunit A)
- PEG10 (paternally expressed 10)
- PHLDA1 (pleckstrin homology like domain family A member 1)
- PLAU (plasminogen activator, urokinase)
- POLR1C (RNA polymerase I and III subunit C)
- PRPF4 (pre-mRNA splicing tri-snRNP complex factor PRPF4)
- PTGER4 (prostaglandin E receptor 4)
- PTN (pleiotrophin)
- RBM15 (RNA binding motif protein 15)
- RBM39 (RNA binding motif protein 39)
- RGS2 (regulator of G protein signaling 2)
- RHOB (ras homolog family member B)
- RNF138 (ring finger protein 138)
- RPL37A (ribosomal protein L37a)
- RRS1 (regulator of ribosome synthesis 1)
- SERPINB2 (serpin family B member 2)
- SERPINE1 (serpin family E member 1)
- SERTAD2 (SERTA domain containing 2)
- SESN1 (sestrin 1)
- SGK1 (serum/glucocorticoid regulated kinase 1)
- SIK1 (salt inducible kinase 1)
- SLC20A1 (solute carrier family 20 member 1)
- SLC30A1 (solute carrier family 30 member 1)
- SLC38A1 (solute carrier family 38 member 1)
- SLC38A2 (solute carrier family 38 member 2)
- SLC5A3 (solute carrier family 5 member 3)
- SMAD3 (SMAD family member 3)
- SMAD7 (SMAD family member 7)
- SNAI2 (snail family transcriptional repressor 2)
- SOCS1 (suppressor of cytokine signaling 1)
- SPRED2 (sprouty related EVH1 domain containing 2)
- SPRY2 (sprouty RTK signaling antagonist 2)
- SUV39H1 (SUV39H1 histone lysine methyltransferase)
- SYNJ2 (synaptojanin 2)
- TAF1D (TATA-box binding protein associated factor, RNA polymerase I subunit D)
- TFAP2A (transcription factor AP-2 alpha)
- TGFBR3 (transforming growth factor beta receptor 3)
- TGIF1 (TGFB induced factor homeobox 1)
- TIPARP (TCDD inducible poly(ADP-ribose) polymerase)
- TNFAIP3 (TNF alpha induced protein 3)
- TNS3 (tensin 3)
- TP53BP2 (tumor protein p53 binding protein 2)
- TSC22D2 (TSC22 domain family member 2)
- USP1 (ubiquitin specific peptidase 1)
- VEGFA (vascular endothelial growth factor A)
- WEE1 (WEE1 G2 checkpoint kinase)
- WIPF2 (WAS/WASL interacting protein family member 2)
- WT1 (WT1 transcription factor)
- YTHDF1 (YTH N6-methyladenosine RNA binding protein F1)
- ZFAND5 (zinc finger AN1-type containing 5)
- ZFP36 (ZFP36 zinc finger CCCH-type)
- ZFP36L2 (ZFP36 like 2 zinc finger CCCH-type)
